AA-72-JP86_1uM
Homo sapiens, Harmonizome dataset NIBR DRUG-seq U2OS MoA Box Gene Expression Profiles

Dose=1uM, Delamanid (Novartis, 6480466)

Link: https://pubchem.ncbi.nlm.nih.gov/compound/6480466
Set type: drug perturbation
Association: gene-drug perturbation associations by differential expression of gene following drug perturbation
Measurement: gene expression by RNA-seq

Increased expression (1):
- LDHB (lactate dehydrogenase B)

Decreased expression (1):
PLD3
